Organism: Homo sapiens
Source: Enrichr library RNA-Seq Disease Gene and Drug Signatures from GEO
Set type: genes differentially expressed between conditions of a GEO RNA-seq study
Resource: http://www.ncbi.nlm.nih.gov/geo/

Up-regulated or higher (497):
CCT6A, TOP2B, SRSF3, CACYBP, HELLS, ELOVL2, BRI3BP, GPAT4, DIAPH1, RRM2, PDCD4, RPL26, ALCAM, MCCC2, SPOPL, AP2B1, PRDX1, RPS27A, NCAPG2, UBC, CTNNB1, DDX6, UBR7, SYNCRIP, TMEM97,
EXOC5, FANCD2, TUBA1B, AGR2, KPNB1, PA2G4, MT-CO2, PRORP, FAM217B, SCAF11, HNRNPL, FREM2, ADNP, ST13, CALM1, OSBPL9, PPIAP22, PRKAR1A, CALM2, PAICS, LYPLA1, MSH2, ZNF367, TPM3, RPS3A,
SLC25A24, RBBP4, MTHFD1, XPO1, EIF5, DSTN, MTCH2, EIF5B, TUBB, UBE2Z, TUBA1A, PPT1, VMP1, CCT2, MATR3, ECT2, BZW2, TRA2B, TPX2, EIF3E, RAD21, HSPD1, PPP1CB, CAV1, HNRNPR,
KIF11, CEMIP2, MORF4L1, EIF4G2, NRIP1, SYTL2, CDK1, INPP4B, ZWILCH, DARS2, CCT8, G3BP1, NUSAP1, PIP5K1A, UBE2D3, ZMAT2, TMOD3, STAG2, CDC6, CEP15, TMEM106C, SRSF7, HNRNPD, RPL21, ANXA5,
ACTR2, ATP5F1B, GINS1, TRAM1, UNG, XRCC6, SRSF11, PGK1, GLUL, THBS1, EEF1A1, STARD7, MCM10, IL6ST, RRM1, HSD17B4, AP1G1, SLC44A1, RPL9P8, CCND1, APPBP2, RPA1, ARFGEF1, MCM3, GRSF1,
MORF4L2, BLM, CAP1, CD47, DHCR24, PAK2, PNRC2, GLA, DEK, CYCS, PGR, MAT2A, NMD3, GMPS, PURB, BRCA2, GNA13, BLOC1S6, IPO5, DDX46, AZIN1, ZNF638, CYP51A1, CENPU, RIF1,
SLC38A1, ARPC5, SELENOT, TTC3, MYL12B, ATIC, REEP3, CLTC, MCL1, SRSF9, HSPA8, TCEAL4, BCLAF1, UBL3, RPS24, QSER1, SELENOI, LRRC75A, SLC25A5, CD9, SET, PLK2, HMGCR, PRKDC, CNOT6,
TRIM33, UGCG, UHMK1, HNRNPA2B1, PGRMC1, NUP153, MEST, SFXN2, KCTD3, SSB, POLE3, HACD3, METTL9, MYO6, SCD, TOB1, SLC25A3, SPIN1, HMGN2, PIK3CB, RBM25, PRDX3, TXN, MYL12A, BRCA1,
CITED2, PIK3R1, PRKCI, PBX1, CKAP5, SERBP1, SRSF1, SDCBP, EIF4EBP2, BRIP1, PDZK1, RPL41, PDS5A, ASPM, B2M, JAK2, CALR, TBC1D9, CBX1, CERS2, ANXA2, RB1, PPIA, BPTF, SPTSSB,
KIF20A, PRKAR2B, MCM4, HSPB8, S100A10, SCAMP1, SMARCC1, TMPO, TMX1, JAK1, MSMO1, STMN1, NUCLEOLIN, EIF1AX, USP1, GTF2I, MYBL1, SLC20A1, GTF2IP4, NBN, REL, IPO7, CDC42, ANLN, CUL4B,
CKAP2, MYO5C, PSMD1, CCNA2, GMFB, ATAD2, RPS23, MYL6, PLOD2, TIMELESS, MT-ND5, TRPM7, RTN4, PSMA4, SLC19A2, UTP18, HNRNPH3, DBI, AHNAK, MEAF6, HNRNPA1, HUWE1, SLC6A14, ISOC1, HMGCS1,
DYNLT3, XRCC5, SRSF2, TUBD1, UBE2N, PTMA, ITGB1, TPM4, ERBB3, NRAS, FUCA2, PRMT6, CAPZA1, DHX9, RAB2A, NPY1R, TARDBP, PHTF2, YWHAZ, SYTL5, SRSF6, FDPS, CDH1, HMGB2, FRYL,
LRRC58, INSIG1, RPS6, HSPH1, ELOVL6, MT-ND6, GEMIN5, YWHAH, SQLE, CA12, SMC1A, LIN7A, SRP9, ENAH, EMP2, RBBP7, FAM111B, PRLR, SMIM15, CCT7, RPL36A, ATP5F1C, SFPQ, CBX3, FKBP4,
TUBA1C, CBX5, YWHAQ, MDH1, RPL7P1, HIF1A, TTF2, STMP1, NDC1, PLS3, THSD4, PTBP3, EIF2AK1, ANP32E, MAP3K1, RFC3, SYPL1, LDHA, NOLC1, NAA50, GNG12, FOXA1, KPNA2, ESR1, DHX15,
EIF4B, C6orf62, PEBP1, CAMSAP2, EID1, CPNE3, TSPAN13, RBBP8, ANP32B, NUP205, SEMA3C, ACAT2, EIF4E, FANCI, TMEM64, EFEMP1, PCNA, TCP1, RHOBTB3, NASP, TMEM164, GSPT1, NOL11, PFN2, HSP90AB1,
ELOVL5, RPL39, PARD6B, CDV3, TCAF1, STK26, PABIR2, NPEPPS, TOPBP1, PSMD6, HNRNPU, SOX4, LAMP2, ARPP19, TMBIM6, RPL6, NPNT, RAB11A, PTGES3, SUMO2, LMNB1, COPG2, ARF3, HMGB1P5, HNRNPK,
CYP1B1, SMS, H3-3A, IQGAP1, RHOA, SRSF10, MCM6, SRPK2, ZWINT, DNAJA1, BZW1, DHFR, PCBP1, EEIG2, YWHAE, TMSB4X, NPM1, MMP16, CD164, XBP1, ATP5F1A, NUCKS1, PCLAF, MT-ATP6, PGM5,
CAPRIN1, JPT2, GFRA1, MALRD1, PALLD, IDI1, HNRNPA3, TPR, CCT5, RPS27, ARPC2, CAPZA2, MKI67, PRP4K, ATRX, MYO1B, RAB31, SMARCE1, HNRNPC, MSH6, CD24, TFRC, HNRNPH1, USP14, HMGN1,
TNPO1, HMGB1, SUPT16H, SLC38A2, MOB1A, FDFT1, DHTKD1, HPRT1, DCPH1, ELF1, POLA1, RAB13, OAT, UBE4A, CAND1, NAP1L1, RPS4X, IVNS1ABP, IARS2, CSE1L, SMC2, CDK2, ERMP1, PARP1, NQO1,
AR, RBMX, MCMBP, HEATR6, TRIM37, CD44, PSME1, TPT1, EIF4A2, SKA2, TPD52, KNTC1, SF3B3, RPS15A, MTPN, YWHAB, RPL7, GSTM3, TPBG, PANK3, CTNND1, PFN1

Down-regulated or lower (497):
CANX SF3B2 FTL DCAF11 GHITM SLC25A39 FTH1 ANKRD11 MIA2 MTCH1 CTSA ATF4 SEL1L ATP6AP1 EIF1 CDKN1A SF3A1 WDR6 GCN1 NUCB2 CSNK2B CDK5RAP3 SEC13 PSAP RP11-572P18
COX4I1 PTTG1IP CDC42BPB PRPF3 CLU PABPC1 TRRAP ALDOA PRRC2B SERF2 CLGN ATG13 RPL8 EWSR1 C8orf33 LRP10 RPS20 TNPO2 FBP1 COX7A2L RPS8 RSL24D1 RPS16 RPL13A CD55
RPL10 LSS DDR1 SEC16A SULF1 MLPH H3-3B TRAF4 NFE2L1 AURKA RPSA RPS5 RPS14 RPL18 DDX5 ECHS1 PRKCSH USP22 RHOC RPS2 RBM3 TMED3 NAPA SRSF5 TXNIP
HM13 RPS25 CDC50A DAG1 EIF3D SARS1 CEBPG PES1 MYH9 SLC9A1 PLCG1 NUPR1 GNB2 U2AF2 NPIPB5 SRCAP RACK1 TFF1 RBM8A IDH1 SLC7A2 SMG5 POLDIP2 CDC25B PTP4A1
RPL14 P4HB XPO6 SLC25A6 NME1 MTHFD2 MTRNR2L8 MT-CO1 CAPNS1 SRRM2 REEP5 ZNF217 SEC61A1 UBA52 ZNF609 MT-ND4 MARS1 PIGT SEPHS2 EPRS1 H1-0 KMT2D TRAP1 VEGFA SUPT6H
LARP1 PPP4C RNF187 CREBBP ERGIC1 RPS17 ZKSCAN1 SLC7A5 TP53 FAM168B GAPDH TASOR2 CYTH2 DCTN1 KIF5B NME2 PDPK1 SLC39A7 XPOT SLC3A2 RPL12 SEC63 NEU1 PHB1 GPR107
PSMA7 DDIT3 TIMP3 ADGRG1 RPL15 MT-ND2 DNAJB1 PDIA6 ELF3 LTAP1 HSP90B1 CSNK1D LRRC59 RAB7A SRP14 PSMC4 RPL11 LDLR TLN1 RAB1B RPL30 AKT1 BCL2L11 EIF3H ERBB2
EIF2S2 PRRC2A DDX39A NOMO1 KRT19 DNAJC5 EIF3M ARRDC4 EIF3K PCBP2 ESRP1 SSR2 RRN3 PGD FLNB ACO2 PSMB4 SRPRA TUFM GRIK3 MAPK6 BAZ2A VAPB PREX1 ZFAND1
RCC2 EIF4A1 TENT5A TSC22D3 SNRNP200 MAF1 EIF3A ACTN1 BCAS2 RPS10 GRB2 TMEM94 NUMA1 AP1B1 CLIC4 PHGDH RPL29 POLR2A STARD10 NOMO3 MAGED2 GOLGA2 NCOA3 HERPUD1 GNB1
UBE3C MAP1LC3B PKN1 RPL35 AP1M2 ATP5MC2 ERGIC3 RPS21 EIF2S3 SLC1A5 SQSTM1 DHCR7 CREB3L2 ZNF592 NONO STX16 EEF1D RPL23A DDX39B GET3 SESN2 MTRNR2L1 R3HDM2 ATF6 PDXDC1
HNRNPUL1 AGO2 PRR11 STOM KMT2A TBC1D9B GNS EP300 RPN1 PPIB SEC24C GSE1 EEF2 TPD52L2 UQCRC1 EIF3L PPFIA1 PSMC5 RPL37 AMOTL2 RAPH1 DDX27 MAP4 OGT HYOU1
IMPDH2 EDF1 ASNS SLC31A1 AEN RPL13 GID8 IARS1 PRPF8 UBE2G2 RPL10A NHERF1 GLYR1 RPL7A SMARCA4 NOMO2 RPL28 TMED10 RPS13 NACA FLNA RNF40 APLP2 PDIA3 ODC1
SLC7A11 CSDE1 ECH1 AP1G2 SSR3 RPS19 B4GALT1 BAG6 PUF60 KRT80 EIF3C MDM2 AP3D1 BRD2 AP000769 UBA1 PHB2 MFN2 GRINA DHPS MTRNR2L12 KRT8 WDR83OS RPLP1 TNFRSF10B
SPINT1 RPL27 TPI1 SREBF2 PRELID1 ATP6V0D1 EEF1G SELENBP1 CHD2 ITPK1 AARS1 DLG5 SMARCD2 RPS7 EIF4G1 SLC35E1 XPC RPL3 TARS1 CYC1 CLTA HDLBP RNF114 RPS3 CCT3
SHMT2 MCRS1 ILF3 MDH2 RPL18A FAF2 DCLK1 DCAF7 SURF4 MAU2 ASS1 MAZ YBX1 GDI1 HNRNPF GRN KDELR1 GOLGA4 MT-CYB MAL2 ATXN2L MYOF DNM2 APMAP MTA2
DSP ANKRD52 HSPA5 PRPF6 LAMB2 EEF1A2 SPRYD3 AP2M1 RPL37A TMED9 WDR1 TSKU RNPEP CTDSP2 RPS26 DDOST SPTAN1 KDM5C IGF2R INPPL1 ARF1 YBX3 EIF4H RPL17 DDI2
ACTG1 GANAB BCAS3 NADSYN1 PCK2 GLG1 RNPS1 DST STOML2 WARS1 PEDS1 ABCA12 QARS TKT TCEA1 CARS1 LARS1 CPT1A MBTPS1 COPG1 GPI PSMD8 PUM1 EVL TANC2
PYGB FBL OS9 SNHG32 PRDX2 MT-CO3 ADAR SMARCB1 PLK1 TFG CTNNA1 NIBAN1 CYB561 CTNND2 PRMT1 RSL1D1 RPN2 UBR4 GTF3C1 CHD3 ERN1 SPINT2 AHCY ARCN1 ALKBH5
SNRPC CUX1 GFPT1 ACTN4 CTTN TLK2 GREB1 TRIM28 PPP2R1A PPM1D NUP210 VARS1 GNAS USP5 ESYT1 ZZEF1 RUSF1 SND1 SULF2 UBB RPS11 AC010970 RPL19 NHSL3 RPL23AP42
ACADVL TBL1X MRPL10 PTPRF IPO4 PI4KA RNF41 RPS6KB1 PI4KB YARS1 GTPBP2 PDIA4 SLC7A1 DYNC1H1 MT-ND1 S100A11 TMEM43 SOS1 RPLP0 HSPA9 DNAJA3 GARS1

Gene set: Akti-1-2 MCF7 GSE71900
Study: GSE71900
